Gene set: Larotrectinib_SW 900
Species: Homo sapiens
Database: Harmonizome dataset Tahoe Therapeutics Tahoe 100M Perturbation Atlas
Description: Larotrectinib perturbation in SW 900 cell line (Tahoe Therapeutics)
Set type: drug perturbation
Association: gene-drug perturbation associations by differential expression of gene following drug perturbation
Measurement: gene expression by RNA-seq

Increased expression (100):
ASPH, NAMPT, TRIO, ITGA2, AKAP12, P4HB, STC2, NDRG1, DCBLD2, HSP90AA1, ITGA1, VIM, HMGA2, ENO1, PRRC2C, PLOD2, TMEM156, MT2A, NRP1, DST, SFTPA2, GPCPD1, RBPJ, PTK2, LIMCH1,
NAP1L1, PKM, DOCK5, HSP90AB1, B2M, ERO1A, DENND5B, PHLDA1, EFNA5, ETV1, HIPK2, FAM13A, KTN1, HLA-B, FN1, MCTP2, FNDC3B, GBE1, HSP90B1, AHR, RICTOR, UGCG, RPS6, RPS12, BNIP3,
SPATS2L, ELL2, FOXP1, RPS3, TXNIP, CRIM1, RPL23, ESYT2, PAG1, NKD1, IFI44L, SPIRE1, MACF1, PPFIBP1, KCNMA1, VEGFC, SLC5A3, LRBA, ALCAM, PTMA, RPL26, TGFBR2, RPS6KA3, TFPI, NUCKS1,
SPTBN1, RACK1, HNRNPU, OSMR, RNF145, NPM1, RPS8, TXNRD1, RPL36, RPL35A, HILPDA, PLCB1, LIFR, APLP2, SMYD3, HIF1A, P4HA1, PPP2R2A, DNAH5, CDCP1, ZBTB20, ARHGAP35, RPS29, RAD51B, FHIT

Decreased expression (100):
PTGS2 CYP1B1 VCL EXT1 GAPDH RABGEF1 TBC1D8 AEBP2 ZSWIM6 NTN4 EGR1 SEC31A NCOA7 NRG1 INTS6 SQSTM1 ZC3HAV1 ARIH1 ZCCHC7 AHRR KSR1 RPS6KC1 GFPT1 CLIP2 ERN1
VMP1 MKLN1 CCDC138 FNDC3A BLZF1 PALLD LOC102724023 ADIPOR2 RAB31 COPA SAR1A GNB1 CRK CLIC4 MAPKAPK2 CALU HDLBP ARPC2 ANKHD1 ZFP36L1 HNRNPH1 TMEM263 SDC2 MON2 EIF2AK3
BIRC6 CDK13 ATP2B1 SEC24A ACOXL ZNF644 LRRC23 CPEB4 TUFT1 ACTG1 GLCCI1 PDLIM5 EPC2 RCOR1 TTC28 GPATCH2L TPM4 NECTIN2 MORF4L2 PCBP3 SEMA4A ATF6 CRY1 NR3C1 SMOX
ARL6IP1 TAS2R14 EPN2 CCNL1 RAB2A PTGES2 AHNAK2 ANKRD17 UBAP2 ARF4 SCFD1 MCL1 ENO2 IL1R1 SMURF2 HS2ST1 PRPF3 WDR59 SPAG9 PMAIP1 ACTN1 FAM20C GON4L TGFB1 ABCA1
